Gene list: CD151
Species: Homo sapiens
Database: Harmonizome dataset LINCS L1000 CMAP CRISPR Knockout Consensus Signatures
Description: CD151 molecule (Raph blood group). The protein encoded by this gene is a member of the transmembrane 4 superfamily, also known as the tetraspanin family. Most of these members are cell-surface proteins that are characterized by the presence of four hydrophobic domains. The proteins mediate signal transduction events that play a role in the regulation of cell development, activation, growth and motility. This encoded protein is a cell surface glycoprotein that is known to complex with integrins and other transmembrane 4 superfamily proteins. It is involved in cellular processes including cell adhesion and may regulate integrin trafficking and/or function. This protein enhances cell motility, invasion and metastasis of cancer cells. Multiple alternatively spliced transcript variants that encode the same protein have been described for this gene. [provided by RefSeq, Jul 2008] (NCBI Entrez Gene Database, 977)
Link: https://ncbi.nlm.nih.gov/gene/977
Set type: gene perturbation
Association: gene-gene associations by differential expression of gene A following perturbation of gene B
Measurement: gene expression by L1000 assay

Increased expression (250):
CHAC1, SFN, IFI27, CXCL8, IFI6, GEM, ATF3, KRT17, LPAR1, RELB, CD9, GPRC5A, NEAT1, HMOX1, IFI44L, CXCL10, EMP1, HOPX, C1S, SSBP2, MRPS30, DNAJB2, MX1, ISG15, XIC,
PGGHG, IFIT3, FMOD, SLC7A11, CP, CNTN1, LOXL1, WFDC2, HMGCS1, IFITM1, AGR2, AKR1C2, DUSP5, SNAP25, NUDT9, TFF3, C3, CFB, HSPB1, PPIC, IKBKE, NIBAN1, S100A2, JPT2, EIF2S3,
FXYD3, H2BC12, BIK, KLF5, ASNS, ASS1, ADAMTS1, TSPAN1, RNASE1, SPARCL1, G0S2, A2M, CCL20, HSPB8, COL15A1, MVP, IRF7, IFIT1, HOXB2, JAM3, XAF1, YBX3, ISG20, SFRP4, THBS4,
COL6A3, CPM, LAMB3, OAS3, KRT14, FN1, PERP, GALNT7, CX3CR1, KRT6A, SSX1, TMBIM1, LGALS8, COL1A2, TRIP6, MGP, PLPP1, SFTPB, MMP1, S100A11, PLA2G2A, LAMC2, CYB5A, POLDIP2, SFTPC,
DUSP14, MKNK1, PTGDS, LEF1, SNAI2, AKAP12, LIF, CASP2, CALCOCO2, AKR1C1, LYRM4, MAN2A1, SLC3A2, PAMR1, ECM1, CILP, CTTN, TSPAN8, LY96, OAS1, DSTN, LRRFIP1, KLF6, DDA1, EIF5B,
IGFBP2, COL5A2, S100A14, SLC2A6, RCAN2, TAGLN2, MOXD1, IL6R, ETNK1, TGIF1, FABP5, GSN, TNFRSF12A, CFH, GNG11, CCDC86, TACSTD2, TMEM126B, C1R, FILIP1L, STAT3, CLDND1, HOXC6, RGS3, RFTN1,
GLRX, TGFBR3, LARP6, COG5, TIMP1, PLAU, STK39, MFAP4, CD3D, ELOVL5, CD81, PCSK5, CAV1, ABCA8, HLA-B, SFTPA2, USP18, NDUFV2, CDKN1A, PTPRM, MAFF, TFPI2, FADS3, F13A1, CLU,
ACTB, TEX10, SERPINB2, ITPR3, LRP4, SAT1, RGS16, ANKRD11, IL32, PTN, TSKU, CD55, CDK7, COL3A1, PBXIP1, MYC, ITPRID2, CXCL13, PLIN1, OAS2, STT3A, SV2B, SNHG32, PPP1R15A, ELOVL1,
HDAC9, P4HA2, ENPP2, TXN, EPB41L3, EPS8, COL14A1, UCHL1, MRPL18, SOD2, CHMP5, NUPR1, BUD23, CNN3, PMAIP1, SGCB, RSAD2, IRF6, NKX3-1, CD99, FA2H, LAT2, SCRG1, LDHB, UBE2H,
DDIT3, SPON2, COL4A5, ITK, INPP1, ANXA5, ETS2, GLRB, IFI44, BHLHE40, ISLR, HTR2B, RELA, GABARAPL1, YWHAH, CD93, H2BC5, RASSF1, POLR2J, MXRA5, ANKRD12, CCL19, MNAT1, TIMM17B, RETREG1

Decreased expression (250):
PAN2 STXBP2 PLK1 PROM1 NPTX2 RPS4Y1 FBXO11 NEBL SHCBP1 TNNT1 SLC5A6 KIF23 NETO2 ADD3 PBX1 ANXA3 MATN2 IDH2 DCXR GAS1 COL4A3 RRM2 SAXO6 KIF20A SLC12A1
TMT1A FHOD3 ADGRG6 CDC42EP3 COG7 DLK1 SORL1 PTGER4 FGFR3 PAPSS2 DMD ARL6IP1 LGR4 CYP4F3 ALDH4A1 FAIM PLIN2 HSD11B2 CXCL12 CDKN1B KIF11 ANXA6 SYNM PEG3 CSGALNACT1
PRKCA COBLL1 DUOX2 PDCD4 S100A8 CAD TFDP1 PRTN3 PAH MYCN PADI2 KCNJ15 ALDOB ZBTB18 DPYD PRKD3 LEPR POGLUT2 HERPUD1 ALDOC TXLNA SDC1 ALB OLFM4 CADPS2
CAND1 KCNJ16 SRGN ATP1A1 SCD RETN LTA4H PCNT RAB21 UMOD ARID1A ASXL2 SOX11 CCNA2 ABHD10 CARMIL1 FLNA GRAMD1C CEACAM8 GOLGA8A PRG2 SLC3A1 OXCT1 CHKB FABP7
FAM169A PCSK1N TGFB1 SPC25 ELANE PHLDA1 UNC119B MS4A3 GINS3 PNPLA6 DNASE1L3 MYBL2 MARCKS TARBP1 HADHA CAMP ARG2 KDM5D FBP1 MPHOSPH9 SLC6A14 DIPK1A MDFIC SLCO4C1 SNX10
CCKBR FBXO5 SLC6A8 IGFBP4 PARPBP S100A12 IRAK3 OLFM1 RBM8A ICMT MED14 USP13 BBOX1 SORBS3 MRPL36 DLGAP5 HS2ST1 USP1 SF3A3 CCNF PLP1 ARID4A SLC35E2B RSBN1 EEF1A2
EHHADH SPAST NR2F2 STON1 BUB1 DCX BMP4 KCTD3 ATP2A2 TMEM214 ATP6V0A4 SULT1E1 CELSR2 RPGRIP1L DPYSL3 BAMBI TSPAN4 FUBP1 MLEC NUDT4 DEK FKBP10 CYP26A1 GTSE1 CDH16
ALCAM MEIS2 CDH2 PFKM SRRM1 NANOG WFDC1 LGALS13 WDR6 MYCL HMGN2 CYP4A11 ZNF274 LIG1 ERI2 CLC RAD54B PTCH1 CAMK2N1 DEFA4 TCN1 KIF18B PLAAT1 CBX5 RNF130
GPRC5B L1TD1 CREB3L2 IGSF3 SEC14L1 FCN1 LIN28A MORF4L1 BCL11A CDC7 VANGL1 ALDH6A1 CSDE1 DIRAS3 ANKRD46 HIPK1 TDRD3 LDAH KARS1 TNS3 IMPACT KIF18A UBR7 CKAP2 SKA1
DACT1 KRR1 PRKACB FNBP1L FASN TENT5C ERBB4 WT1 MPO PEBP1 RAP2A ZNF204P HMMR FOXM1 KHK KIF15 MCM3AP JADE3 EHD3 ERLIN2 TLR4 CLDN8 POLD1 YEATS4 COTL1
